Organism: Homo sapiens
Source: Harmonizome dataset LINCS L1000 CMAP Signatures of Differentially Expressed Genes for Small Molecules
Set type: small molecule perturbation
Association: gene-small molecule associations by differential expression of gene following small molecule perturbation
Measurement: gene expression by L1000 assay

Increased expression (206):
1060P11.3, ABHD4, ACTG2, ADGRG1, ADIRF, ADRB2, AHNAK, AHNAK2, AKR1C1, ALDH2, ALDH3A1, ANXA4, AOPEP, AP1M2, AQP3, ARL6IP5, ASCL1, ASS1, ATF3, ATP2B4, BCL6, BLVRB, BNIP3L, BST2, BTG1,
C1orf116, C1R, C1RL, C1S, C3, CAPN1, CARMIL1, CCN5, CCNG2, CD59, CFB, CFD, CFLAR, CHRDL1, CLDN7, CLIC3, CLU, CRIP1, CRYAB, CTSD, CYB5A, CYFIP2, CYP1A1, CYP4B1, DCN,
DENND2D, DEPP1, DES, DNAJB2, DPT, EFEMP1, EFNA1, EGFL6, FABP6, FADS3, FAXDC2, FBLN1, FHL1, FILIP1L, FOLR1, FOXC1, FOXN3, FXYD3, GABRP, GADD45B, GAS1, GATA3, GCH1, GLS, GPNMB,
GREM1, H2AC6, H2BC12, H2BC5, HBB, HCAR3, HERC6, HMGN3, HSPB1, HSPB8, ID2, IFI27, IFIH1, IFIT1, IL1B, IL1RN, IRF6, ISG15, KIF2C, KLF2, KLF4, KRT13, KRT14, KRT15, KRT19,
KRT4, KRT8, LDOC1, LIMCH1, LIPA, LY75, MAF, MAN2B1, MECOM, MEIS1, MFAP5, MME, MUC1, MVP, MX1, MX2, MXI1, MXRA5, MYL9, NBEA, NEBL, NFIL3, NOTCH1, NR3C1, NUPR1,
OPTN, ORAI3, P4HA2, PALLD, PAPSS2, PBXIP1, PDCD4, PDE10A, PDGFD, PDZD2, PDZK1IP1, PEG10, PENK, PIK3C2B, PIR, PLLP, PNRC1, PPL, PRKAG2, PSME1, PTGES, RAB11FIP1, RABAC1, RABGAP1L, RARRES1,
RARRES2, RASGRP1, RFX5, RGS1, RGS2, ROBO1, RPL31, S100A4, SCGB1A1, SCNN1A, SCPEP1, SEL1L3, SERPINA3, SERPINF1, SGCE, SIK1, SLC16A7, SLC1A1, SLC7A7, SLPI, SOD2, SPINK1, SPINT1, STAT3, STS,
STXBP2, SYBU, SYNE2, SYNGR2, SYNPO, TAGLN2, TCEAL1, TCEAL4, TFPI, TGFBR3, TM7SF2, TNFAIP2, TNFSF10, TNNC1, TNS1, TP53I3, TPM1, TPM2, TRIM22, TRIM29, TSC22D3, TSPAN12, VAMP8, VGLL1, VLDLR,
VTCN1, WFDC2, YPEL5, ZBTB16, ZFAND5, ZMIZ1

Decreased expression (94):
- GINS2 (GINS complex subunit 2)
- SYNJ2 (synaptojanin 2)
- TIPIN (TIMELESS interacting protein)
- COTL1 (coactosin like F-actin binding protein 1)
- CSE1L (chromosome segregation 1 like)
- CCNA2 (cyclin A2)
- NETO2 (neuropilin and tolloid like 2)
- GABBR2 (gamma-aminobutyric acid type B receptor subunit 2)
- NID2 (nidogen 2)
- CCND1 (cyclin D1)
- MLPH (melanophilin)
- GTSE1 (G2 and S-phase expressed 1)
- SLC20A1 (solute carrier family 20 member 1)
- LIF (LIF interleukin 6 family cytokine)
- DUSP4 (dual specificity phosphatase 4)
- IER3 (immediate early response 3)
- DTL (denticleless E3 ubiquitin protein ligase adapter)
- SCGB2A2 (secretoglobin family 2A member 2)
- LBR (lamin B receptor)
- RRM2 (ribonucleotide reductase regulatory subunit M2)
- PHLDA2 (pleckstrin homology like domain family A member 2)
- MYBL2 (MYB proto-oncogene like 2)
- MCM4 (minichromosome maintenance complex component 4)
- EXO1 (exonuclease 1)
- CDC6 (cell division cycle 6)
- TFF3 (trefoil factor 3)
- PLAT (plasminogen activator, tissue type)
- CAMK2N1 (calcium/calmodulin dependent protein kinase II inhibitor 1)
- EGR2 (early growth response 2)
- PMAIP1 (phorbol-12-myristate-13-acetate-induced protein 1)
- PLK1 (polo like kinase 1)
- PNN (pinin, desmosome associated protein)
- ENPP1 (ectonucleotide pyrophosphatase/phosphodiesterase 1)
- UPP1 (uridine phosphorylase 1)
- SERPIND1 (serpin family D member 1)
- MAP4K4 (mitogen-activated protein kinase kinase kinase kinase 4)
- EGR1 (early growth response 1)
- SERPINE2 (serpin family E member 2)
- FOSL1 (FOS like 1, AP-1 transcription factor subunit)
- NT5E (5'-nucleotidase ecto)
- ODC1 (ornithine decarboxylase 1)
- CDC25A (cell division cycle 25A)
- STX1A (syntaxin 1A)
- AURKB (aurora kinase B)
- SPRY4 (sprouty RTK signaling antagonist 4)
- BHLHE41 (basic helix-loop-helix family member e41)
- NAV3 (neuron navigator 3)
- H4C3 (H4 clustered histone 3)
- GINS1 (GINS complex subunit 1)
- EGR3 (early growth response 3)
- CCNE2 (cyclin E2)
- SPRY2 (sprouty RTK signaling antagonist 2)
- PSRC1 (proline and serine rich coiled-coil 1)
- DUSP6 (dual specificity phosphatase 6)
- TMEM158 (transmembrane protein 158)
- RAC2 (Rac family small GTPase 2)
- CEP55 (centrosomal protein 55)
- MAD2L1 (mitotic arrest deficient 2 like 1)
- PHLDA1 (pleckstrin homology like domain family A member 1)
- MCM2 (minichromosome maintenance complex component 2)
- PARP2 (poly(ADP-ribose) polymerase 2)
- BMP2 (bone morphogenetic protein 2)
- DUSP5 (dual specificity phosphatase 5)
- MCM10 (minichromosome maintenance 10 replication initiation factor)
- TEX30 (testis expressed 30)
- SATB2 (SATB homeobox 2)
- ITGB5 (integrin subunit beta 5)
- AURKA (aurora kinase A)
- MCM5 (minichromosome maintenance complex component 5)
- POLE2 (DNA polymerase epsilon 2, accessory subunit)
- HHEX (hematopoietically expressed homeobox)
- EREG (epiregulin)
- IGFBP1 (insulin like growth factor binding protein 1)
- NCAPG (non-SMC condensin I complex subunit G)
- STEAP1 (STEAP family member 1)
- KIF14 (kinesin family member 14)
- SOX9 (SRY-box transcription factor 9)
- MAP7 (microtubule associated protein 7)
- ANO1 (anoctamin 1)
- UAP1 (UDP-N-acetylglucosamine pyrophosphorylase 1)
- CCNF (cyclin F)
- EIF5A (eukaryotic translation initiation factor 5A)
- DBF4 (DBF4-CDC7 kinase regulatory subunit)
- POLR3G (RNA polymerase III subunit G)
- DONSON (DNA replication fork stabilization factor DONSON)
- CSNK1E (casein kinase 1 epsilon)
- ETV1 (ETS variant transcription factor 1)
- TACC3 (transforming acidic coiled-coil containing protein 3)
- SHCBP1 (SHC binding and spindle associated 1)
- LSM5 (LSM5 homolog, U6 small nuclear RNA and mRNA degradation associated)
- CLEC2B (C-type lectin domain family 2 member B)
- MMP9 (matrix metallopeptidase 9)
- CDK1 (cyclin dependent kinase 1)
- HMGA2 (high mobility group AT-hook 2)

Set: BRD-K57080016_selumetinib_MCF10A_24_h_0.04_um
